Set: MCF7 SRT3025 HCL 1ΜM 24H
Species: Homo sapiens
Database: Enrichr library Sciplex Drug Perturbation Signatures 2025
Set type: genes differentially expressed after treatment with a drug or compound
Resource: https://jaspar.elixir.no/

Up-regulated or higher (499):
CCNK, RPL37A, ZFHX3, BCL2, PSMA7, MAP3K21, SCAF4, MPDU1, UBQLN1, HSP90AA1, USP1, FXYD3, TUBA1B, CCDC171, MAP3K3, UGCG, YLPM1, ATF7IP, UBL4A, SSBP3, STARD13, CAPZB, MED13, CLSTN1, FARP1,
EHBP1, LARGE1, FAM120A, GFOD2, FKBP15, APOD, PGCKA1, SLC7A1, NT5C2, CNPY2, RRP1B, PHYKPL, CHN1, SCAP, MRPL3, RAB22A, MRPL52, DIAPH3, RPL30, SSR4, RPS23, YWHAG, RPL27, PTPRA, MCM7,
NT5DC1, KIAA1958, ABAT, LGALS12, GMPS, P4HB, MECP2, EIF2B3, YBX3, XRCC6, GDNF, PHF14, COX4I1, COX8A, MKI67, RPS14, APRT, COPA, FANCA, RPS3, IPO7, MAPKAP1, ATF5, XRN2, GAN,
CAPNS1, ARHGDIA, HP1BP3, SF1, SNAPC1, RPS19, RPLP0, MRPL20, CALR, SERF2, RPL12, HERC4, TET3, MAP4K5, BCL7A, MTCL2, SRSF7, CLDN3, WWC3, CNKSR3, WSB1, USP36, GNA14, R3HCC1L, CD63,
SMC6, MACROD1, NUCKS1, SMAD2, KRT8, ERBB3, KIF2A, TMOD3, TP53, UBE3A, PCYOX1, POTEF, RNF103-CHMP3, RNF19A, ENOSF1, REST, NCLN, ATXN1, SACK1H, PPM1D, CST3, RNF213, MYO5C, ABHD12, TGOLN2,
LARP1, RPL7A, METTL16, HSP90AB1, ZNF106, HSD17B4, ARPC2, CLASP2, BBX, DDX24, UBR5, ATP6V0D1, IFI27, HDGF, LATS1, NFATC2IP, PFKP, MAZ, GTF2H3, RPL10A, MIB1, RAD21, RBM3, BAG3, TBL1X,
RPL36, STRBP, AUP1, METAP2, SERBP1, STC1, ZNF3, CHD8, VIRMA, GRINA, PRR11, LRP10, TFF3, ZNF714, RPL31, TRIM37, WNT7B, SNRPB, SETX, STAT1, ZC3H4, SYNCRIP, RCL1, UBE2E2, ZFP64,
RPLP1, SYNJ2, RPL13A, PRSS23, CDK19, USP8, MAVS, OSGIN2, ILF3, PHACTR2, PRAG1, RPL37, LRP1B, JADE2, UIMC1, CUX1, EMC3, PRRC2C, RPL7, RPL15, VPS45, PALS1, RAB10, TXNRD1, RPS11,
GPSM2, FAM91A1, NSD1, JPT1, MLPH, RAB35, WWOX, ZHX3, EHMT2, SSBP2, TFF1, SMURF2, SLC4A10, APPBP2, DPP8, PHIP, HSPA5, REEP3, HSPA8, CTBP2, KPNA2, SGMS1, CD46, YARS1, ZFR,
HIP1, ABI1, FBXO11, BACE2, ESR1, AAK1, RPL29, CNOT1, ADPGK, CNNM2, TUT7, NOC2L, LAMA5, PKD1, COBL, SSH2, ZNF438, CHLSN, CALM1, RPL35A, SHISA5, OLA1, GNAQ, GSPT1, SMG7,
IFT88, IPO4, XBP1, LOC112694756, IDH3G, RPS7, BRI3BP, GSK3B, ORAI2, RPL35, NANS, PAAF1, KDELR2, ERG28, DIP2A, STRN3, LATS2, RAB14, COX6B1, COMMD10, SNX9, TAOK1, SCD, CXXC5, CDPF1,
RPL28, CTDSPL2, EIF4G3, GALNT6, GGA2, CLNS1A, PRRT3, SPATS2L, NHERF1, ATXN7L1, PREX1, KIF20B, KRT18, ASCC2, RPS17, RBM10, PTGES2, ARHGAP5, PPP4R3B, KRT19, RPL38, CSDE1, RPS15, DNAJC8, SFTPA2,
SERPINH1, ACTN1, CALCOCO2, IARS2, COX5B, PTBP3, DST, RPS13, RPS8, FANCL, ACTG1, TMED10, RPL19, ADRM1, ROCK2, NDUFC2, BCL2L1, PATJ, CAPN8, GIPC1, YIPF4, PPP1R13B, SH3RF1, HECTD4, AGPAT3,
RPS27, CDK8, PSMD8, TMSB10, YME1L1, STAT3, RACK1, MRPS18B, HRNR, RAD23B, PFN1, NFATC3, NCOA3, RPL18, KIF3B, SUMO2, SLC43A2, PSMG2, HNRNPF, EMCN, NOL11, PRCC, MYL12B, IFI6, ERC1,
VPS72, CUTA, DEK, HSPB1, GOLGB1, MUC1, SCUBE2, CACNG4, PPDPF, NIBAN2, SPTBN2, RPS6KB1, LGALS3, PPP2R5E, SPIDR, KANK2, CDC14A, KDM5A, FOXJ3, SEPTIN6, RPL23, SASH1, RPS25, RHOBTB3, GOLGA3,
MELK, BCKDK, SCAMP2, FLNA, RPS16, DOCK1, GAPDH, PHF20, PDZRN3, MDM2, NDUFAB1, TRPM7, SKA2, MARVELD3, LPP, RPS5, SND1, GABPB2, KRIT1, TXN2, BSG, SERP1, HSPD1, COG4, CNPY3,
FIBCD1, NCAPG2, CAMK2G, XIAP, TNPO2, ZMYND8, UBE2G1, RPL21, DCAF7, RET, RNASEK, WASF2, MYL6, PITPNC1, RPL39, FBXL17, DCDC2, SLC44A2, QTMAN, UQCRH, SMARCA4, NECTIN4, GNG12, GTF2I, CENPE,
BMP7, COPE, LTBP1, ATP5F1E, EEF1D, IGFBP4, PBX1, ODF2, TUBD1, RPL11, PSMB5, OSBPL8, CBX5, MTDH, RABL6, MAL2, LY6E, RAB31, SMC4, RPS21, PTTG1IP, MAN1A2, SLC25A1, GLI3, RBM47,
QRICH1, ARID1B, GSN, SSU72, KLHDC10, TRIM56, RNASE3, RAB25, CERCAM, ATXN7L3B, DNASE2, BRIP1, EHMT1, MRPL13, RPL32, FAXDC2, PHACTR4, IFITM3, FHIP1A, SRPK2, AGPAT2, MFF, ANKFY1, CTCF, CEP192,
PKM, GNPTAB, CTSD, PDIA6, ATP2B4, ZBTB11, HNRNPC, NQO1, CSTPP1, S100A10, SMAD5, TM7SF3, ADNP, RBM26, KANSL3, LPCAT1, TBC1D31, SVIL, LRRC58, KPNA6, GRIPAP1, DNPEP, DHX9, PTBP1

Down-regulated or lower (500):
WDR59, MPV17, GPATCH8, MRTFB, PSMC6, HECTD2, PER2, MASTL, SORT1, PLCB1, PCNT, BRAF, JARID2, NF1, MGMT, SELENOI, FGF12, DSPP, MYO6, AHCYL2, LRP12, FNDC3B, SDK1, MARCHF7, SCAF11,
RNF150, COX6A1, SCCPDH, ATP9A, SOS2, HIF1A, CSAD, DDX6, PLXDC2, ANKS1B, NUMB, TUFM, EVL, ZNF251, SIPA1L2, AP1G1, SYNRG, MROH1, TTC7A, VPS13C, ARHGAP10, RBM15, TRAPPC8, MSI2, PPP2R2A,
CYB561, RNF149, SOS1, UBL3, PLXNA4, IQGAP1, PPP6R2, ZNF652, MAP7, SIPA1L3, MDM4, ASAP2, E2F5, SERINC3, EPC2, BCAS3, HSP90B1, SHOC2, EMP2, DMXL2, SLC7A2, EML4, VGLL4, IQCK, DFFA,
RNF24, ADCY1, AGFG1, LSM3, CDV3, GTF2IRD2B, METTL8, GPHN, ABTB2, COG7, ITGB3BP, GOLT1A, GALNTL6, CASK, TBC1D5, PTPN12, SLC35F5, EPHA6, PALLD, RARA, STX16, DSCAM, ALCAM, TFPI, YAP1,
AK1, KAT6B, CRIM1, SYNE2, TRIM33, NSD2, DHDDS, MBD5, TBC1D15, H2AJ, ITPR2, HACD2, SYTL2, TOM1L1, ELAPOR1, TUFT1, NUMA1, SULF2, UBXN7, CBFA2T3, AOPEP, CCSER1, TEAD1, TMED8, CYRIB,
AP2B1, RXRA, NAP1L1, PLEC, HLTF, PPP1R8, SYT10, MREG, ATP13A3, B4GALT1, NFATC2, FGGY, DTNA, ROCK1, RBPMS, SNX14, TASOR2, AKAP13, USP9X, VPS13A, SH3BP5, WWC2, PODXL, LONP2, SLC39A6,
HDLBP, CELSR1, HNRNPL, TBL1XR1, TFB2M, POLE, PRSS8, MTMR3, DNMBP, LRIF1, FBXL18, CLSTN2, CHURC1, RAB3IP, NCKAP5, ITGAV, UBE2D3, DICER1, CTNNA1, CCZ1B, TBC1D9, PDXK, RAD51B, TTLL10, BDP1,
WNK1, UNK, PIAS1, NECAB1, MYCBP2, PACSIN2, PCBP2, BCAS4, HIBCH, PTPRK, ITGB6, TAF3, MAP3K1, HOMER2, MALRD1, KMT2C, GREB1, SIL1, ELOVL2, PNISR, AHCTF1, FMR1, ZNF236, NAALADL2, CCDC170,
EXOC6, DNAJB6, HS6ST3, SLC24A3, BICD1, TRIP11, PARD6B, CALCR, MED27, TMBIM6, STK38, LDLR, OXR1, SGCG, PRKDC, CSPP1, TRPS1, ANO6, TMEM117, FBXW4, NPAS3, SLC38A1, EPS15L1, SNTB2, NR2F2,
MIDEAS, SLC2A13, FEZ2, VPS13B, DIDO1, IGF1R, CIZ1, SLC39A9, ADIPOR1, DDX46, DCAF1, GPATCH2, PTK2, GPD2, SNF8, CANX, CAMSAP2, ZBTB46, NCOA2, DHX32, RPS9, PSPC1, CCND1, ATXN2L, P4HA1,
INHBB, ZFAND3, SLC20A2, MYOF, RIPOR3, PTPN4, FANCI, H4C3, ERMP1, SYDE2, TPD52L2, APBB2, APOLD1, THSD4, PMEPA1, TANC2, NRIP1, LYPD3, HS2ST1, TMEM164, SLX4IP, DLC1, RHEB, FBXL20, ASH1L,
FAF1, SYCP2, KAT6A, DLG5, GCFC2, FARS2, SPICE1, BPTF, RSF1, SPOP, ANK3, ENPEP, BASP1, MYO1B, IGFBP5, ATG10, RERE, ACBD6, KIAA1671, LIN7A, ITGA3, CCDC47, SAP130, MAST4, RIGI,
ITGA2, NFAT5, SLC9A1, FAM168A, MANBA, NRCAM, MBTD1, GLYR1, TLK1, PTMA, SUGP1, SEMA3C, CLIC4, ING3, PPP2R5C, SIDT1, CNOT2, VWA8, EPHA4, CEP95, ZNF277, PCDH7, ERRFI1, PACS1, SENP5,
COG5, SECISBP2L, PCNX1, ZBTB35, AGO3, TMEM109, FOXO1, NOL4L, PROC, RGS12, CKAP5, TMEM43, DDX17, ATAD2B, FREM2, JMY, CEP135, TOR1AIP2, VMP1, TRAPPC9, NUP160, MPHOSPH8, UBE2H, EXOC4, TPCN1,
MACROD2, PAN3, GNB1, FUT8, BRCA2, SRGAP1, NBEA, ATP2B1, PICALM, TASP1, KDM5B, PKIB, P2RX4, RAB28, ASAP1, OCIAD1, SBF2, PDS5B, PGRMC2, MNAT1, DNAJB1, MICU1, PUM2, MAP3K5, INPP4B,
ENTREP1, NHS, UBR2, POGZ, SYNGR2, SPIRE1, R3HDM2, HS3ST3A1, ECE1, CHPT1, USP32, JMJD1C, ZNF217, WDFY3, UBE2B, CDC50A, GLO1, SKIL, EIF4G2, SPPL2A, THADA, DMTF1, STXBP4, TNRC18, FAM168B,
PRKRIP1, NUP58, COL4A5, TULP4, TET2, SMYD3, DYNC1H1, SSR2, APLP2, GPRC5A, FHIT, RGS6, RBM4, PDSS2, SFMBT1, SETD5, ATRNL1, ZNF595, SUPT16H, MARVELD2, MAP3K2, IER3, MPZL3, FAM120B, SOX4,
KYNU, GMDS, REV3L, ITGB4, EIF4E, CYP1B1, ZNF638, MARCHF6, LLGL2, TAOK3, COX7C, STK4, PFKFB3, MECOM, PRKAG1, HELZ, SPTBN1, CADPS2, GNGT1, SUPT3H, GFRA1, BUB1, CUL3, ANKRD11, DNM2,
ADGRG6, FCHSD2, EFL1, TFAP2C, TPD52L1, RSRC1, UGGT1, BICDL1, PDS5A, PKP4, DEPTOR, MGAT5, AFF4, TMEM165, WAC, CAMTA1, CENPX, STK24, FBXL5, SYT1, DHX40, TPM4, RABIF, HNRNPA2B1, TMEM245,
FBXW7, PRKAR1A, MMS19, SPTSSB, FANCM, TOM1L2, MBD4, CHD1, LAPTM4A, SRSF4, NRP1, PPFIA1, CCT7, MEAK7, RTCB, FAM174B, FAM120C, CHD6, DRC4, DLG1, TMCC1, RDX, ATF7IP2, LYPD6B, NPNT
